Gene list: BRD-K49669041_BX-912_MCF7_3_h_10_um
Species: Homo sapiens
Database: Harmonizome dataset LINCS L1000 CMAP Signatures of Differentially Expressed Genes for Small Molecules
Set type: small molecule perturbation
Association: gene-small molecule associations by differential expression of gene following small molecule perturbation
Measurement: gene expression by L1000 assay

Increased expression (72):
- 1060P11.3
- ABCC5 (ATP binding cassette subfamily C member 5)
- AKAP8L (A-kinase anchoring protein 8 like)
- AREG (amphiregulin)
- ARPP19 (cAMP regulated phosphoprotein 19)
- ASCL1 (achaete-scute family bHLH transcription factor 1)
- CASP2 (caspase 2)
- CD59 (CD59 molecule (CD59 blood group))
- CDH1 (cadherin 1)
- COXFA4L2 (cytochrome c oxidase hypoxia associated subunit FA4L2)
- CRIP2 (cysteine rich protein 2)
- CSTA (cystatin A)
- CXADR (CXADR cell adhesion molecule)
- CXCR4 (C-X-C motif chemokine receptor 4)
- DDIT4 (DNA damage inducible transcript 4)
- DPYSL3 (dihydropyrimidinase like 3)
- DUOX2 (dual oxidase 2)
- EHBP1L1 (EH domain binding protein 1 like 1)
- EZR (ezrin)
- FKBP1A (FKBP prolyl isomerase 1A)
- FN1 (fibronectin 1)
- FOS (Fos proto-oncogene, AP-1 transcription factor subunit)
- FUCA1 (alpha-L-fucosidase 1)
- FXYD2 (FXYD domain containing ion transport regulator 2)
- GDF15 (growth differentiation factor 15)
- GMDS (GDP-mannose 4,6-dehydratase)
- GSTA1 (glutathione S-transferase alpha 1)
- HBB (hemoglobin subunit beta)
- HLA-DQA1 (major histocompatibility complex, class II, DQ alpha 1)
- ID2 (inhibitor of DNA binding 2)
- IER3 (immediate early response 3)
- IFI6 (interferon alpha inducible protein 6)
- IGF2BP2 (insulin like growth factor 2 mRNA binding protein 2)
- IGFBP2 (insulin like growth factor binding protein 2)
- IGFBP5 (insulin like growth factor binding protein 5)
- IGFBP7 (insulin like growth factor binding protein 7)
- IL7R (interleukin 7 receptor)
- JAG1 (jagged canonical Notch ligand 1)
- LGALS2 (galectin 2)
- LGALS3BP (galectin 3 binding protein)
- LSP1 (lymphocyte specific protein 1)
- MAOB (monoamine oxidase B)
- MMP7 (matrix metallopeptidase 7)
- MS4A1 (membrane spanning 4-domains A1)
- NFIL3 (nuclear factor, interleukin 3 regulated)
- NFKBIA (NFKB inhibitor alpha)
- NPTX2 (neuronal pentraxin 2)
- NPY (neuropeptide Y)
- NUTF2 (nuclear transport factor 2)
- PAM (peptidylglycine alpha-amidating monooxygenase)
- PDZK1IP1 (PDZK1 interacting protein 1)
- PRAME (PRAME nuclear receptor transcriptional regulator)
- PTGS2 (prostaglandin-endoperoxide synthase 2)
- QPCT (glutaminyl-peptide cyclotransferase)
- RGS4 (regulator of G protein signaling 4)
- S100A10 (S100 calcium binding protein A10)
- SAT1 (spermidine/spermine N1-acetyltransferase 1)
- SCGB1A1 (secretoglobin family 1A member 1)
- SDC2 (syndecan 2)
- SELENOP (selenoprotein P)
- SNX11 (sorting nexin 11)
- SPARC (secreted protein acidic and cysteine rich)
- SRSF6 (serine and arginine rich splicing factor 6)
- STC2 (stanniocalcin 2)
- STEAP1 (STEAP family member 1)
- TNFAIP6 (TNF alpha induced protein 6)
- TPD52 (tumor protein D52)
- TSPYL5 (TSPY like 5)
- TUBB2A (tubulin beta 2A class IIa)
- UCP2 (uncoupling protein 2)
- VAT1 (vesicle amine transport 1)
- VCAN (versican)

Decreased expression (69):
- ADRB2 (adrenoceptor beta 2)
- ANKRD28 (ankyrin repeat domain 28)
- APPBP2 (amyloid beta precursor protein binding protein 2)
- ARID4B (AT-rich interaction domain 4B)
- ASS1 (argininosuccinate synthase 1)
- ASXL2 (ASXL transcriptional regulator 2)
- ATF1 (activating transcription factor 1)
- ATP2B4 (ATPase plasma membrane Ca2+ transporting 4)
- C2CD5 (C2 calcium dependent domain containing 5)
- CCND2 (cyclin D2)
- CCNF (cyclin F)
- CEMIP2 (cell migration inducing hyaluronidase 2)
- CEP350 (centrosomal protein 350)
- CHD9 (chromodomain helicase DNA binding protein 9)
- CLU (clusterin)
- CNOT4 (CCR4-NOT transcription complex subunit 4)
- EFNA1 (ephrin A1)
- EIF2AK3 (eukaryotic translation initiation factor 2 alpha kinase 3)
- ENPP1 (ectonucleotide pyrophosphatase/phosphodiesterase 1)
- ERG (ETS transcription factor ERG)
- EXPH5 (exophilin 5)
- GABPB1 (GA binding protein transcription factor subunit beta 1)
- GALNT7 (polypeptide N-acetylgalactosaminyltransferase 7)
- HMGCS1 (3-hydroxy-3-methylglutaryl-CoA synthase 1)
- HSPA2 (heat shock protein family A (Hsp70) member 2)
- IFRD2 (interferon related developmental regulator 2)
- IRS2 (insulin receptor substrate 2)
- JADE2 (jade family PHD finger 2)
- KMT5B (lysine methyltransferase 5B)
- KRCC1 (lysine rich coiled-coil 1)
- LIMK2 (LIM domain kinase 2)
- LYST (lysosomal trafficking regulator)
- MED13 (mediator complex subunit 13)
- MICALL1 (MICAL like 1)
- MT1E (metallothionein 1E)
- MT1G (metallothionein 1G)
- MT1H (metallothionein 1H)
- MTDH (metadherin)
- MYO5C (myosin VC)
- MYO6 (myosin VI)
- NRCAM (neuronal cell adhesion molecule)
- NUP62 (nucleoporin 62)
- OLFML2A (olfactomedin like 2A)
- OPN3 (opsin 3)
- PCF11 (PCF11 cleavage and polyadenylation factor subunit)
- PCM1 (pericentriolar material 1)
- PHIP (PHIP subunit of CUL4-Ring ligase complex)
- PIK3C2B (phosphatidylinositol-4-phosphate 3-kinase catalytic subunit type 2 beta)
- PPP1R10 (protein phosphatase 1 regulatory subunit 10)
- PTGER4 (prostaglandin E receptor 4)
- RAPGEF2 (Rap guanine nucleotide exchange factor 2)
- RGS2 (regulator of G protein signaling 2)
- RXRA (retinoid X receptor alpha)
- SCGB1D2 (secretoglobin family 1D member 2)
- SCGB2A2 (secretoglobin family 2A member 2)
- SFRP1 (secreted frizzled related protein 1)
- SLC25A13 (solute carrier family 25 member 13)
- SLC7A1 (solute carrier family 7 member 1)
- TFAP2C (transcription factor AP-2 gamma)
- TNS3 (tensin 3)
- TOR1A (torsin family 1 member A)
- UPF2 (UPF2 regulator of nonsense mediated mRNA decay)
- UTP14A (UTP14A small subunit processome component)
- VAV3 (vav guanine nucleotide exchange factor 3)
- WASHC4 (WASH complex subunit 4)
- ZBTB20 (zinc finger and BTB domain containing 20)
- ZC3H4 (zinc finger CCCH-type containing 4)
- ZEB1 (zinc finger E-box binding homeobox 1)
- ZNF217 (zinc finger protein 217)
